# BE-41-AV63_1uM

Organism: Homo sapiens
Source: Harmonizome dataset NIBR DRUG-seq U2OS MoA Box Gene Expression Profiles
Set type: drug perturbation
Association: gene-drug perturbation associations by differential expression of gene following drug perturbation
Measurement: gene expression by RNA-seq

Dose=1uM, Miglitol, SGLT-3 Activators;alpha-Glucosidase Inhibitors targeting GAA, SLC5A4 (Novartis, 441314)

Increased expression (27):
- RRP7A (ribosomal RNA processing 7 homolog A)
- MCM5 (minichromosome maintenance complex component 5)
- RPL31 (ribosomal protein L31)
- CTSA (cathepsin A)
- GNA12 (G protein subunit alpha 12)
- RBM3 (RNA binding motif protein 3)
- RPLP2 (ribosomal protein lateral stalk subunit P2)
- GINS2 (GINS complex subunit 2)
- PQBP1 (polyglutamine binding protein 1)
- LGALS3BP (galectin 3 binding protein)
- SPCS1 (signal peptidase complex subunit 1)
- RHOG (ras homolog family member G)
- CDC20 (cell division cycle 20)
- PPDPF (pancreatic progenitor cell differentiation and proliferation factor)
- SENP1 (SUMO specific peptidase 1)
- PRAF2 (PRA1 domain family member 2)
- CPA4 (carboxypeptidase A4)
- BLVRB (biliverdin reductase B)
- AP2S1 (adaptor related protein complex 2 subunit sigma 1)
- RSL1D1 (ribosomal L1 domain containing 1)
- CASTOR1 (cytosolic arginine sensor for mTORC1 subunit 1)
- CCNI (cyclin I)
- NME1 (NME/NM23 nucleoside diphosphate kinase 1)
- AMPD2 (adenosine monophosphate deaminase 2)
- MYL6 (myosin light chain 6)
- PPP1CA (protein phosphatase 1 catalytic subunit alpha)
- UQCR10 (ubiquinol-cytochrome c reductase, complex III subunit X)

Decreased expression (17):
- NME1-NME2 (NME1-NME2 readthrough)
- CEBPG (CCAAT enhancer binding protein gamma)
- PLSCR3 (phospholipid scramblase 3)
- NFKBIL1 (NFKB inhibitor like 1)
- GPR162 (G protein-coupled receptor 162)
- ZNF703 (zinc finger protein 703)
- CDKN2C (cyclin dependent kinase inhibitor 2C)
- GPR176 (G protein-coupled receptor 176)
- WBP11 (WW domain binding protein 11)
- DGKD (diacylglycerol kinase delta)
- RPL12 (ribosomal protein L12)
- SEC61B (SEC61 translocon subunit beta)
- OCIAD2 (OCIA domain containing 2)
- MRPS35 (mitochondrial ribosomal protein S35)
- RPL3 (ribosomal protein L3)
- B4GAT1 (beta-1,4-glucuronyltransferase 1)
- TIMM17A (translocase of inner mitochondrial membrane 17A)

Link: https://pubchem.ncbi.nlm.nih.gov/compound/441314
